Silenced gene: NTHL1
Species: Homo sapiens
Database: CM4AI KOLF21J CRISPRi Gene Perturbation Atlas, Harmonizome

Up-regulated genes (266):
KCNA4 DCAF4L1 CHIA RPS23 HTR1B ZIK1 OCM PSMG1 TNFRSF14 OR51B5 PNOC STAB2 ZNF436 ADRB2 PARVG CHRDL2 MRLN LRRC46 CLEC7A GHRH ETV7 TCF15 BDKRB2 SCG2 AIPL1
TBC1D3I KCNT1 HNF1B SOX7 NUTM2B NHERF4 TAS2R43 PCDHGB1 CCL5 FRG2C HCRTR2 LST1 SF3B3 SYTL1 LTB EYA3 CORO2B GJA1 ORC3 LOC124903372 TTI1 COX8C TUBAL3 CBLIF VWA5A
GLIPR1L2 GUCY2D TBX10 MAGEA12 GPR150 ANXA8 RIN1 CLEC14A CYP2C8 LRRN4CL HRH1 MYH2 FKBP6 BAHCC1 ZNF578 GPR26 GLT1D1 PCDHGB2 SLC4A1 CRYAA GBP7 IL17REL BDKRB1 HMGCS2 CYTH2
CXCR5 CDK5RAP1 ZNF614 CALML5 IL10RA TMEM79 HTRA4 LENG1 TSPAN1 PENK PDCD1LG2 SLC10A5 TAS2R50 TBL1XR1 ZNF195 SELPLG C5AR2 TRIM34 KCNE4 TTC9B CIMIP3 MAP3K7CL HRH4 SLC17A8 ALPK2
SIM1 KLK3 IFIT1B PRKD3 TOMM20L GOLGA3 DNASE2B CER1 EFCAB3 IGSF11 OR10AG1 UCP1 WFDC10A ENHO ACSM5 AOC1 PTH1R NXNL1 C20orf204 SPATA31G1 GJD2 TMEM190 CD300A TMEM176A CCDC125
MAN2A2 MUC20 MYBPHL NPPA SLC5A1 PLAC8 BNIPL NUAK1 P2RY2 FAM90A12 CIDEA EID1 DNAH10 CD163 SLC38A3 MINAR2 TMOD4 LOC124903233 LYPD6B QRFP GJA10 OASL COQ6 ZNG1A IPCEF1
DBX2 ROPN1B SPDYE2B ANGPTL5 CX3CR1 RGR PTGFR PXDC1 LMNTD1 THBD PROP1 ARPC1A CFH MBLAC2 CLCA1 NME4 MEOX1 GPR61 CPED1 SP9 SPX ASCL2 NDST3 CCDC13 VAC14
LAMP5 ZNF467 PTGS1 KIFBP SUDS3 NMUR2 UGT2B17 KIAA0040 ASPSCR1 ACSM4 MMP28 WNT8B CYP2A6 SPEGNB EFR3B CARS2 OR6F1 SEPTIN6 ADAM20 CD274 MYBPC3 HELT IRF7 OR52P1 SYNGR1
ORM2 THEMIS C2orf68 CTXND2 MEIS1 HESX1 RIPK1 UBE2O SH2D1B SNTN APLNR CYP4A11 MFRP GNRH2 ABHD17A SOSTDC1 GNAT3 FAM43A MEIKIN ABCC9 LY6H OR14A2 SELENOO PHOSPHO1 GRHL3
FNDC9 FZD8 TEKT5 SMYD1 NGB VSIR C7orf33 C1orf105 ADGRA1 ACCSL PLCB4 ABCC11 TAS1R1 CXCL17 C15orf62 ZNF805 BAIAP3 AMER1 VPS53 RBM20 ALDH3A2 GALP C13orf46 SERPINB3 KL
NEK7 CNR2 PYY NANOS3 SOX1 FAM163A GATA1 THRSP DUOXA1 RIMKLA IFI16 SPDYE6 C10orf105 FGF8 TMEM147 NT5C1A
